Organism: Homo sapiens
Source: Harmonizome dataset LINCS L1000 CMAP Signatures of Differentially Expressed Genes for Small Molecules
Set type: small molecule perturbation
Association: gene-small molecule associations by differential expression of gene following small molecule perturbation
Measurement: gene expression by L1000 assay

Increased expression (95):
- ORAI3 (ORAI calcium release-activated calcium modulator 3)
- MUC1 (mucin 1, cell surface associated)
- IGFBP7 (insulin like growth factor binding protein 7)
- IGF1R (insulin like growth factor 1 receptor)
- FYN (FYN proto-oncogene, Src family tyrosine kinase)
- HOMER3 (homer scaffold protein 3)
- HILPDA (hypoxia inducible lipid droplet associated)
- CCN2 (cellular communication network factor 2)
- BDKRB2 (bradykinin receptor B2)
- CCL5 (C-C motif chemokine ligand 5)
- BTG1 (BTG anti-proliferation factor 1)
- LXN (latexin)
- COCH (cochlin)
- LDOC1 (LDOC1 regulator of NFKB signaling)
- FBLN1 (fibulin 1)
- YPEL5 (yippee like 5)
- PLVAP (plasmalemma vesicle associated protein)
- H1-2 (H1.2 linker histone, cluster member)
- EGFR (epidermal growth factor receptor)
- F13A1 (coagulation factor XIII A chain)
- APOD (apolipoprotein D)
- PTN (pleiotrophin)
- FN1 (fibronectin 1)
- PRKX (protein kinase cAMP-dependent X-linked catalytic subunit)
- H2BC21 (H2B clustered histone 21)
- RFTN1 (raftlin, lipid raft linker 1)
- ACKR3 (atypical chemokine receptor 3)
- CYP4B1 (cytochrome P450 family 4 subfamily B member 1)
- STS (steroid sulfatase)
- HSPB8 (heat shock protein family B (small) member 8)
- RND3 (Rho family GTPase 3)
- RGCC (regulator of cell cycle)
- ERBB2 (erb-b2 receptor tyrosine kinase 2)
- CRYBG1 (crystallin beta-gamma domain containing 1)
- KDM5B (lysine demethylase 5B)
- SORBS1 (sorbin and SH3 domain containing 1)
- LUM (lumican)
- VCAN (versican)
- GSTM3 (glutathione S-transferase mu 3)
- GSN (gelsolin)
- CD9 (CD9 molecule)
- H2BC12 (H2B clustered histone 12)
- MAN1A1 (mannosidase alpha class 1A member 1)
- CLIC5 (CLIC family member 5)
- TRIM22 (tripartite motif containing 22)
- VEGFC (vascular endothelial growth factor C)
- MTSS1 (MTSS I-BAR domain containing 1)
- CD44 (CD44 molecule (IN blood group))
- EFNA1 (ephrin A1)
- RPS27L (ribosomal protein S27 like)
- NT5E (5'-nucleotidase ecto)
- CFD (complement factor D)
- RGS1 (regulator of G protein signaling 1)
- IKBKB (inhibitor of nuclear factor kappa B kinase subunit beta)
- BTG2 (BTG anti-proliferation factor 2)
- WNK1 (WNK lysine deficient protein kinase 1)
- SELENOP (selenoprotein P)
- PIK3IP1 (phosphoinositide-3-kinase interacting protein 1)
- H2BC5 (H2B clustered histone 5)
- RARRES2 (retinoic acid receptor responder 2)
- FHL1 (four and a half LIM domains 1)
- TFPI (tissue factor pathway inhibitor)
- PLA2G2A (phospholipase A2 group IIA)
- LAPTM5 (lysosomal protein transmembrane 5)
- MXI1 (MAX interactor 1, dimerization protein)
- SULF1 (sulfatase 1)
- ZNF91 (zinc finger protein 91)
- CDKN1A (cyclin dependent kinase inhibitor 1A)
- DUSP22 (dual specificity phosphatase 22)
- RARRES1 (retinoic acid receptor responder 1)
- FCGBP (Fc gamma binding protein)
- SOX4 (SRY-box transcription factor 4)
- SYNE2 (spectrin repeat containing nuclear envelope protein 2)
- SULT1A1 (sulfotransferase family 1A member 1)
- LTBP1 (latent transforming growth factor beta binding protein 1)
- DKK3 (dickkopf Wnt signaling pathway inhibitor 3)
- GPX3 (glutathione peroxidase 3)
- RBKS (ribokinase)
- GDPD5 (glycerophosphodiester phosphodiesterase domain containing 5)
- TSC22D3 (TSC22 domain family member 3)
- TNS1 (tensin 1)
- CCNG2 (cyclin G2)
- CELF2 (CUGBP Elav-like family member 2)
- FEZ1 (fasciculation and elongation protein zeta 1)
- SAT1 (spermidine/spermine N1-acetyltransferase 1)
- AQP1 (aquaporin 1 (Colton blood group))
- 1060P11.3
- H2AC6 (H2A clustered histone 6)
- AREG (amphiregulin)
- GPNMB (glycoprotein nmb)
- WDR45 (WD repeat domain 45)
- MAF (MAF bZIP transcription factor)
- A2M (alpha-2-macroglobulin)
- TPP1 (tripeptidyl peptidase 1)
- HLA-DQA1 (major histocompatibility complex, class II, DQ alpha 1)

Decreased expression (60):
- ATP1B1 (ATPase Na+/K+ transporting subunit beta 1)
- BCHE (butyrylcholinesterase)
- BIRC5 (baculoviral IAP repeat containing 5)
- BLMH (bleomycin hydrolase)
- CCNA2 (cyclin A2)
- CCNF (cyclin F)
- CDC25A (cell division cycle 25A)
- CDC6 (cell division cycle 6)
- CDCA3 (cell division cycle associated 3)
- CDK1 (cyclin dependent kinase 1)
- CHERP (calcium homeostasis endoplasmic reticulum protein)
- DBF4 (DBF4-CDC7 kinase regulatory subunit)
- DLGAP5 (DLG associated protein 5)
- DTL (denticleless E3 ubiquitin protein ligase adapter)
- ECI2 (enoyl-CoA delta isomerase 2)
- EFHD2 (EF-hand domain family member D2)
- ELAVL1 (ELAV like RNA binding protein 1)
- EZH2 (enhancer of zeste 2 polycomb repressive complex 2 subunit)
- FEN1 (flap structure-specific endonuclease 1)
- GAS1 (growth arrest specific 1)
- GINS2 (GINS complex subunit 2)
- HOXC6 (homeobox C6)
- IFRD2 (interferon related developmental regulator 2)
- IL1RN (interleukin 1 receptor antagonist)
- IPO5 (importin 5)
- KIF20A (kinesin family member 20A)
- KRT7 (keratin 7)
- LBR (lamin B receptor)
- LYN (LYN proto-oncogene, Src family tyrosine kinase)
- MAMLD1 (mastermind like domain containing 1)
- MCAM (melanoma cell adhesion molecule)
- MCM4 (minichromosome maintenance complex component 4)
- MLLT11 (MLLT11 transcription factor 7 cofactor)
- PA2G4 (proliferation-associated 2G4)
- PARP2 (poly(ADP-ribose) polymerase 2)
- PBK (PDZ binding kinase)
- PHGDH (phosphoglycerate dehydrogenase)
- PLK1 (polo like kinase 1)
- POLE2 (DNA polymerase epsilon 2, accessory subunit)
- PRMT1 (protein arginine methyltransferase 1)
- PRPS1 (phosphoribosyl pyrophosphate synthetase 1)
- PSAT1 (phosphoserine aminotransferase 1)
- PSPH (phosphoserine phosphatase)
- PTX3 (pentraxin 3)
- QDPR (quinoid dihydropteridine reductase)
- RFC2 (replication factor C subunit 2)
- RFC3 (replication factor C subunit 3)
- SKP2 (S-phase kinase associated protein 2)
- SPATS2L (spermatogenesis associated serine rich 2 like)
- SRM (spermidine synthase)
- STEAP1 (STEAP family member 1)
- SUV39H1 (SUV39H1 histone lysine methyltransferase)
- TACC3 (transforming acidic coiled-coil containing protein 3)
- TMEM97 (transmembrane protein 97)
- TMPO (thymopoietin)
- TUBB (tubulin beta class I)
- UAP1 (UDP-N-acetylglucosamine pyrophosphorylase 1)
- UBE2S (ubiquitin conjugating enzyme E2 S)
- VRK1 (VRK serine/threonine kinase 1)
- YKT6 (YKT6 vesicular SNARE protein)

Gene set: BRD-K42191735_buparlisib_MCF10A_24_h_3.33_um
